Organism: Homo sapiens
Source: Enrichr library LINCS L1000 Chem Pert
Set type: genes differentially expressed after treatment with a drug or compound
Resource: https://clue.io/

Up-regulated or higher (44):
PRB1, BCR, TCF12, NALF2, NPFFR1, NR0B1, CAPN9, NPAS2, JPT2, PIP4K2B, AP2B1, BCKDK, FUBP1, ZNF329, COL1A1, ACYP2, CCR3, NIBAN1, LIN7A, CEP104, KCNK5, RAB11B, FLJ11292, ANK2, DECR2,
TMT1A, WASHC4, AICDA, DYSF, ATP2A3, L1CAM, RAB3GAP1, ASAP3, PTK2B, CASP1, ACSL5, PSMC6, FN1, NAV2, BCL10, JMJD6, NR0B2, IGHM, DHRS2

Down-regulated or lower (45):
- BNC2 (basonuclin zinc finger protein 2)
- ACBD3 (acyl-CoA binding domain containing 3)
- ERAP1 (endoplasmic reticulum aminopeptidase 1)
- LINC01565 (long independently transcribed non-coding RNA 1565)
- APMAP (adipocyte plasma membrane associated protein)
- PPP1R13B (protein phosphatase 1 regulatory subunit 13B)
- CFAP410 (cilia and flagella associated protein 410)
- CHD8 (chromodomain helicase DNA binding protein 8)
- CINP (cyclin dependent kinase 2 interacting protein)
- TMEM230 (transmembrane protein 230)
- CACNA1I (calcium voltage-gated channel subunit alpha1 I)
- DCAF6 (DDB1 and CUL4 associated factor 6)
- HLA-DRA (major histocompatibility complex, class II, DR alpha)
- GATA3 (GATA binding protein 3)
- DYNLT1 (dynein light chain Tctex-type 1)
- DFFB (DNA fragmentation factor subunit beta)
- DTNA (dystrobrevin alpha)
- PPP6R1 (protein phosphatase 6 regulatory subunit 1)
- ATP2C1 (ATPase secretory pathway Ca2+ transporting 1)
- IGF2R (insulin like growth factor 2 receptor)
- COCH (cochlin)
- C2CD2L (C2CD2 like)
- TGFBR2 (transforming growth factor beta receptor 2)
- LDHC (lactate dehydrogenase C)
- EIF2B4 (eukaryotic translation initiation factor 2B subunit delta)
- CTRB2 (chymotrypsinogen B2)
- DSP (desmoplakin)
- STK39 (serine/threonine kinase 39)
- HAVCR1 (hepatitis A virus cellular receptor 1)
- SNTB2 (syntrophin beta 2)
- COX7C (cytochrome c oxidase subunit 7C)
- AP3S2 (adaptor related protein complex 3 subunit sigma 2)
- YWHAE (tyrosine 3-monooxygenase/tryptophan 5-monooxygenase activation protein epsilon)
- C2orf68 (chromosome 2 open reading frame 68)
- KANSL1L (KAT8 regulatory NSL complex subunit 1 like)
- CDC42 (cell division cycle 42)
- SEC61A2 (SEC61 translocon subunit alpha 2)
- CGRRF1 (cell growth regulator with ring finger domain 1)
- EPS8L2 (EPS8 signaling adaptor L2)
- IREB2 (iron responsive element binding protein 2)
- HTR3A (5-hydroxytryptamine receptor 3A)
- PGRMC1 (progesterone receptor membrane component 1)
- FBLN2 (fibulin 2)
- DSN1 (DSN1 component of MIS12 kinetochore complex)
- LOC440434

Gene list: CPC007 A375 6H-BRD-K53987746-10.0
